# LAPTM4B

Organism: Homo sapiens
Source: Harmonizome dataset CM4AI KOLF21J CRISPRi Gene Perturbation Atlas
Set type: gene perturbation
Association: gene-gene perturbation associations by differential expression of gene A following perturbation of gene B
Measurement: gene expression by RNA-seq

lysosomal protein transmembrane 4 beta.  (NCBI Entrez Gene Database, 55353)

Increased expression (211):
CARD16, HES5, RRAD, IL5RA, TMEM191B, PAX7, DMRTC1B, TLX2, GABRA4, HES7, GPR151, UCN, FGD2, GPR55, CTRC, OR52A5, AKR1C3, IL22RA1, NDST4, ASPA, SPINT3, ALPK2, HMX1, MAS1, PRR29,
PNLDC1, NPR3, APOA5, NLRP8, TCN1, JCHAIN, SLC39A12, RFPL3, C1orf146, OR1L8, RGPD3, CX3CR1, LRRC63, ACOT12, RASSF6, IFITM10, TMEM276-ZFTRAF1, VN1R1, HTRA4, ELOVL3, MYZAP, ADRB1, BDKRB2, MYEOV, FOXC2,
SQOR, PLAAT2, CIMIP2B, SPATA31H1, LITAFD, CSP2, CIMIP3, DNAAF6, MPIG6B, CFAP119, KCND3, GPR85, FRK, HHEX, OR2A25, FPR1, TAS2R5, SIX3, AGTR1, ZACN, RASL10A, MAP1LC3C, AMY1C, PLEK2, PABPC1L2A,
PRR4, TPTE, CBLN3, NXPE2, TEX101, MAGEB1, SLC6A3, HEPACAM, GOLGA8T, CPA2, CDH12, PAGE4, MAB21L2, DRD3, C2CD4A, PCDHGA4, SERPINA3, C16orf78, CD52, ENDOU, MYF6, OR56A4, KCNN4, EBLN1, C2orf66,
CAMK2A, SPATA4, IL1A, SSC5D, LHX5, BCL2L15, DCT, FAIM2, GPR150, RASA4, IL26, SLC36A2, DAW1, B4GALNT1, PPP1R14C, THBD, SVOP, HLA-DOB, ITGAD, LSMEM1, EPHA5, RBM20, NACA2, VAX2, AGR2,
GALNT15, TICAM1, THEM5, TGM3, TRPM1, BPIFC, CARD9, APOL6, PNMA5, DCAF8L2, KRT17, GLT6D1, MBOAT4, DES, PTCRA, PYHIN1, SNTN, STAB2, LDB3, TMEM63C, PIERCE1, NME2, ACRV1, ATG12, FEN1,
PSMD2, SSBP3, GABARAPL2, RUBCN, RAB2B, GTF3C6, PCSK2, SMARCD3, PRR14, GNA13, HSD11B1L, DTNBP1, SLC4A1AP, DIP2C, THNSL1, STK35, PLA2G2A, LONRF2, ARHGDIG, LOC390937, MIA, EPS15L1, TOMM20, GLMP, WASHC3,
TNFRSF21, RPS3, SGCB, GRIA4, FBXW7, FLOT2, ZNF140, RFC4, MRPL15, SLC39A13, VPS33B, C6orf163, CYP3A5, JMJD1C, NKX3-1, RBM39, BLVRA, ZNF839, ATP5MC1, RFESD, KIAA0825, C6orf120, COX6C, COQ2, LRRC66,
WDR33, SLC41A3, SNX29, USP5, DNAJA2, SEMA4D, METTL8, MICU2, PSME4, TYRO3, CMTM7

Decreased expression (117):
FXYD3, NRIP2, H4C1, CAMK2B, FAM90A1, ZNF324B, PHYHIPL, PHOSPHO1, GSTT2, LGR5, SPINK13, SP100, TMEM40, COQ6, HLA-DPA1, PRDM1, EBI3, CNTN5, PCDH12, FYB2, H4C4, KLC1, CCDC17, PDZD7, ZNF467,
PCDHA1, CYP2A13, C19orf18, PARP3, ADPRHL1, IL11, VWF, TMT1B, FCRLB, LOC122526780, HK3, FNDC7, DHRS2, NPIPB7, CCKBR, CORO1C, UQCRHL, SLC9C1, LAPTM4B, SH3BP5L, APTX, IRX2, FBLIM1, RND1, PITPNC1,
DNAH6, OCA2, UCMA, NPLOC4, MAP4K4, NUP85, XKR6, YIF1B, AURKAIP1, RAB4B, NPAS2, PHTF1, NOL7, SAXO5, CEL, CRTC2, PLAC8, CAMK2N1, ZNF608, SMU1, KMT2E, SECISBP2, ZNF770, EXOSC5, PML,
SPRYD3, EFEMP2, BZW2, RAG2, SCN2A, TMED7, GRIP2, GINS4, BRINP3, AOC2, SCRG1, H3C1, PP2D1, CD96, TNC, POPDC3, HOMER1, LMTK2, PDE4A, NDE1, DYNLL2, NOL4, HYCC2, ALDH5A1, ATP6V1C2,
CLN5, COBL, EVA1A, RHBDD3, ABHD17A, ZSCAN18, FADS3, CHST11, KCNJ6, USP3, H2BC12, TNFRSF25, EIF4H, ADCY7, CLN8, CHKB, MANF
